Organism: Homo sapiens
Source: Harmonizome dataset Tahoe Therapeutics Tahoe 100M Perturbation Atlas
Set type: drug perturbation
Association: gene-drug perturbation associations by differential expression of gene following drug perturbation
Measurement: gene expression by RNA-seq

Increased expression (100):
TXNRD1, DSCAM, LMO7, GCLC, B4GALT5, JMJD1C, EPS8, GFPT1, NDRG1, ERRFI1, CTNND1, PLAUR, CD2AP, ATXN1, PABPC1, GOLGA4, TJP1, BCL2L1, STK24, FNBP4, HKDC1, SMURF1, ERBIN, TAF15, DST,
TMEM41B, SBF2, PTPN12, FRY, EIF1, HSPA9, SPTBN1, ELF3, KDM3A, RTN4, NF1, ANKRD12, ACTN4, OGA, CSNK1A1, PATJ, AGAP1, NAMPT, ANKRD11, SRRM2, ARHGAP29, SPAG9, CLTC, PDZD8, WASF2,
N4BP2L2, SMAD3, TMEM45B, KDM6A, PPP1R15A, FOXO1, SPRED2, ESRP1, VMP1, NFAT5, PICALM, KMT2C, CSDE1, MKI67, EXT1, ARHGEF12, AFDN, MAP3K2, NSMCE2, GCNT3, GCC2, PCCA, XPOT, EEF1A1, EPCAM,
PGK1, MED13, RAB6A, GOLGA2, EFR3A, EIF3H, UBE2B, RSF1, UBC, TJP2, LPIN2, ASH1L, TNFRSF21, MYO18A, ZNF292, PDE4D, AKAP13, ABHD2, TMC5, MYH9, TNIP1, SUCO, TM9SF3, KCNK1, PIAS1

Decreased expression (100):
FOSB KRT20 SLC12A2 GMDS ADARB1 SAMD12 AHNAK POTEF RPS19 S100A10 GAPDH FBXO32 FOS RPL23 INTS6 NAALADL2 EMP1 HSP90AA1 HMGB1 LAMA4 ANXA2 ZSWIM6 KRT8 RPL8 TMSB10
EGR1 PRR5L RPLP1 IMMP2L DIAPH2 KRT19 RPL18 RPS3 RPL12 TRAPPC9 RPL28 GSTP1 POF1B KRT18 RPS11 HSPA5 TMEM123 RPL19 PRKDC PKM GNAS MMP7 JUN GSN MAML2
RPS8 CAPN8 EZR MYADM ASNS SGMS2 FAT1 RPS5 KLF3 SERPINA1 ITGA1 IFRD1 PDIA3 CD55 FOSL1 PPDPF PERP RPS14 ECT2 NR4A1 CYP3A5 PELI1 TAGLN2 MAML3 HOXB3
ATP1B1 TLE4 ITPKC PPP1R10 SDC4 EPB41L5 ATF3 EXOC4 FARP1 YWHAB ISG15 RPS6 SLC45A4 LOC112694756 MBD5 RPS25 TFRC MECOM KLF10 EIF4A1 RPS20 SLC2A1 RPS4X TIPARP HERPUD1

Gene list: Atazanavir (sulfate)_HT-29
Atazanavir (sulfate) perturbation in HT-29 cell line (Tahoe Therapeutics)
